Organism: Homo sapiens
Source: Harmonizome dataset LINCS L1000 CMAP Signatures of Differentially Expressed Genes for Small Molecules
Set type: small molecule perturbation
Association: gene-small molecule associations by differential expression of gene following small molecule perturbation
Measurement: gene expression by L1000 assay

Increased expression (62):
PSPH, SCNN1A, AGTR1, DHCR7, IDI1, CLIC4, L1CAM, LSS, CEACAM6, FADS1, EBP, HLA-DQA1, PRSS8, SEL1L3, DDIT3, HMGCS1, TRIB3, SLC7A11, CDKN1A, ASNS, SLC25A13, MAP7, DRAM1, DPYSL2, AKR1C3,
1060P11.3, SQLE, CYB5A, SLC2A6, DUSP3, IDH1, ST6GALNAC5, DDIT4, FDPS, NSDHL, CDC42EP3, FADS2, AUTS2, DHCR24, INSIG1, MMP2, LPIN1, CD24, FDFT1, COL10A1, HERPUD1, MSMO1, HMGCR, SQSTM1, NUPR1,
CCNG2, MARCKS, PMAIP1, SCD, IL32, MFAP5, HSD17B7, TIMM22, SC5D, CYP51A1, PEG10, CLIC5

Decreased expression (41):
ANO1, APOD, AREG, CCND2, CDC25A, CITED2, CYBA, EGFR, EIF4A1, FABP5, FOSB, G0S2, GATA2, GOLGA8A, HMG20B, HOXC6, ID4, ITM2A, KIAA0485, KLHL21, MPO, MT1X, NDN, NID2, NOLC1,
PDE4B, PLK1, PTCH1, PTGS2, RAD23B, RBP1, RGS2, RRS1, SERPINB9, SLC5A6, SPDEF, SRSF7, TCN1, TFPI2, TNC, XIST

Gene set: BRD-A22032524_-666_HT29_6.0_h_10.0_um
